Gene list: Genes Down-Regulated In Secretory Ependymal Cells Of R6/2 Vs WT PMID32681824
Species: Homo sapiens
Database: Enrichr library HDSigDB Human 2021
Study: PMID:32681824
Set type: gene signatures collected for Huntington's disease research
Resource: https://www.hdinhd.org/

Genes (47):
ABHD2, ANKS1B, ANTXR1, AP1S2, ARMC9, ASIC2, ATP2B1, AZIN2, BAD, CCDC148, CDR2, CFAP43, CNTN1, CX3CR1, DLGAP1, DNAH7, DOCK7, DYNLT2, FAM81A, FGFR2, LENG8, MAPK4, MYRIP, NCKAP5, NOTCH2,
NR1D2, ODAD1, PCNX1, PCOLCE2, PCP4, PDZD2, PIKFYVE, RFX3, RFX7, SLC23A2, SNAP23, STRIP2, TBC1D9, TBCEL, TGFBR2, THSD7B, TSC22D1, UBE2R2, UBE4A, VWA3A, WDR17, WLS
